MGAT2
Homo sapiens, CM4AI KOLF21J CRISPRi Gene Perturbation Atlas, Harmonizome

Up-regulated genes (241):
AADACL3, ABCG5, ACKR5, ACVRL1, ADAD2, ADAM8, ADGRG1, ADH1A, ADRA1A, ADRB3, AHCY, AJM1, ALDH2, ALOX15, ALOXE3, AMIGO3, AMY1C, APLNR, AREG, ASGR2, ASIC4, ATP1A2, B3GALT2, BIRC3, BLNK,
BMP3, BNIPL, BPIFC, C11orf16, C1GALT1C1, C1orf116, C9orf43, CA1, CALM2, CALML5, CARD18, CCL27, CCR8, CCR9, CDC5L, CEACAM8, CEBPZ, CEND1, CGB7, CHIT1, CHRNA9, CHST5, CIB4, CLCF1, CLDN3,
CLEC4D, CNGB1, COL19A1, COQ3, COX7B2, CPED1, CPLX1, CPZ, CSTA, CTSF, CXCL1, CXCL13, CYP2A7, CYP2D6, CYP8B1, DAGLB, DCK, DGKI, DIRAS2, DMRT1, DNAJC5G, DTD1, EPHA2, ERCC6, FAM178B,
FAM180A, FCN1, FDPS, FRMPD1, GBP3, GCN1, GLIPR1L2, GOLGA6B, GOLGA8K, GOLGA8T, GPR142, GPR17, GPRC5A, GPT, GYS2, H3-5, HBA1, HHIPL2, HK3, HRH1, IDI2, KCNQ1, KCTD13, KLRF1, KRT15,
KRT86, LAMB3, LANCL3, LBHD1, LCNL1, LCP1, LEP, LIME1, LIMS2, LOC124901449, LRRC63, LRTM2, LTK, MAL, MAP3K7CL, MAPK11, MAPT, MARCHF5, MIA, MIX23, MRFAP1L1, MS4A12, MT1M, MYH7B, MYL12A,
MYT1L, NDST1, NIM1K, NKX6-1, NLRC3, NME8, NOP14, NPAP1, NPTN, NQO2, NR0B1, NR1I3, NRL, NSMCE3, NTNG2, NTRK1, NTSR2, NUDT21, OASL, OCM, OGFOD1, OR10A4, OR2AG1, OR51A7, OR51I2,
OR56B1, OSR2, OTUD6A, PAFAH1B1, PAX8, PCDHGB1, PDZRN4, PGA4, PIGM, PIWIL3, PLEKHD1, PNMA5, POGLUT2, POTEF, PPP1R14C, PRG4, PRR15, PRRX1, PSD2, PSORS1C1, PTPN22, PUM3, RAB44, RASL11A, RAX2,
RERGL, RHAG, RIMBP3C, RORC, RSAD2, RTL9, SACK1D, SAMD15, SCAMP3, SCNN1B, SDR9C7, SEPTIN12, SERTM2, SGCA, SH2D6, SIDT1, SLC31A2, SLC36A2, SLC38A11, SLC46A3, SLC5A7, SLC60A1, SLC7A5, SLITRK1, SMC5,
SMIM22, SMIM45, SPDYE6, SPEGNB, SPMAP2L, SPRN, ST6GALNAC2, STAP1, STK16, STRAP, TBC1D21, TBX3, TEKTIP1, TFAP2A, THAP2, THAP4, THPO, TLDC2, TLE6, TMEM271, TMPRSS12, TMPRSS15, TNFRSF14, TNFRSF6B, TRIM7,
TRPM2, TRPM5, TTC16, TTLL8, TTYH2, TUBB8, TYR, UBE2S, UBXN1, UGT1A8, UROC1, WDR64, WNT16, XKR3, ZC3H12D, ZPLD1
